Organism: Homo sapiens
Source: Enrichr library Ligand Perturbations from GEO
Set type: genes differentially expressed after treatment with a ligand
Resource: http://www.ncbi.nlm.nih.gov/geo/

Up-regulated or higher (310):
AP1S1, TLR2, MATK, EXO1, PUM3, RPL39L, SYNE3, NME1, ANKRD1, PGR, HOMER2, MRPS12, SPECC1L, FABP5, CXCL1, OSMR, SPDL1, NMB, CLPB, NUDT1, DNA2, NRIP1, TTR, MRPL12, F5,
ADRM1, TCOF1, GFOD1, PUS1, POP1, MCM2, RUBCNL, DFFB, DESI1, MYBL2, BRIP1, OPN3, EGR3, PRRG4, SLC52A2, KLRC1, BIRC3, SIK1, RUVBL1, RLN2, PRR14L, FTSJ1, ABCG2, S100A7, MOCOS,
ZFYVE21, SGK1, WDR46, LIF, LOC100506614, PRMT1, LRP8, MRPL23, IFRD2, SSNA1, PQBP1, PARM1, MYDGF, H3C7, RFC3, BAG2, CAV1, ISG20, GAL, PPAN, FOXC1, ENDOD1, SOX3, UBE2C, SAA2,
SGK3, POLR2E, NXT1, CXCL2, PLAC1, KIF15, EDEM2, SEC14L2, CCN5, TXLNG, SLC7A5, FGB, FHL2, PCP4, ASF1B, CA12, AOX1, IQCC, DOCK4, FGG, OLFML2A, TUBB2A, MANEA, PMAIP1, FOS,
GLB1L2, PTGS2, SLC39A14, CALCR, ABT1, WDR74, MMP13, LAMB3, SLC26A2, COL21A1, LSM2, MYC, MAMLD1, DONSON, TFF1, TFF2, PSMC3, DDX39A, TPD52L1, CXCL12, RAMP1, HOXC5, CHEK1, MANF, RNF141,
SNRNP25, ACAT2, PDZK1, ZFY, PCOLCE2, ARHGAP11A, PDGFRL, GAD1, GRIA2, CENPN, HOXC6, CDC45, CCL20, RHOBTB3, KIF2C, MAT1A, EPB41L3, RPEL1, GPS2, SELENOT, UBE2M, RET, NDUFAF4, FN1, SLC19A2,
OPA3, TACC3, NOLC1, STC2, TIPARP, MRPL11, MYO19, GTF3C5, SOD2, TMEM160, CHEK2, GLA, SNRPB, ISOC2, AGR2, TNF, ULBP2, CXCL10, PKMYT1, VKORC1, SUV39H2, ID4, BRCA2, LHFPL6, RAI14,
IL17RB, RAD54L, BBS7, SMG9, SLC39A6, FKBP4, CCL2, GINS4, SKA1, PDSS1, SLC29A2, SREK1IP1, ASCL1, FEN1, CTSV, KCNV1, SRM, SIAH2, CHAF1A, CENPA, RNF126, DLEU1, CD83, CAPN15, ACOT7,
TAF12, TPX2, TAGLN2, RAB31, PRSS23, SLCO4A1, PROCR, CDCA3, EMG1, CXCL11, LSM7, FBXL6, BAX, MCM10, UBE2S, TBC1D31, HOXC4, CDCA8, AURKB, NAT1, SNHG3, PRMT5, SSR3, DHRS2, TUBB6,
ID1, TMEM230, NPY1R, ELOVL2, IMP4, NOL6, POLR3K, TIPIN, CA8, SGPP1, PODXL, MPDU1, TOMM22, CDC6, UCHL3, TSPAN5, P3H2, KCNK5, ADAMTS1, PLAT, SEMA3B, GREB1, SYBU, IGFBP4, PPIF,
AKIP1, ENTREP1, OLFML3, ELP5, EXOSC5, SFTPA2, NPM3, FAM216A, CHRNA5, MYBL1, RHBDF2, RELB, PLP2, TCN1, DEAF1, CKS1B, IL1RAP, FJX1, TMEM109, NEMP1, SELENOW, AREG, POLE2, PNP, CXCL8,
DEPTOR, KLRC3, ABHD2, TMPRSS3, P4HA2, TMEM158, PPRC1, XPO4, NCAPH, POLQ, HAUS7, ADCY3, AUNIP, SDC2, CDT1, PDCD5, BFSP2, ORC1, SERPINB9, GEMIN4, TFPI2, BCL2A1, CBX4, MRTO4, ASRGL1,
CXCL3, RRP1, NCS1, TFF3, WNT4, UCK2, ENPP2, MRPL24, DDX10, FADS1

Down-regulated or lower (290):
EFHD1, CD47, IRF6, TPK1, ADGRL2, PARP8, EPB41L5, DDIT4, CTSO, TNFSF15, AKR1B10, DHRS3, CRISP3, PIK3C2B, COL16A1, OAT, PELI2, AMOTL2, H2AC11, DDC, IFIT1, LAMB2, C1QTNF3, ARHGAP12, TM4SF1,
DRAM1, VPS41, SYTL2, DZANK1, NIBAN1, RASL11B, TFEB, APOLD1, TSPAN8, CCDC28A, MBTD1, KAT2B, ARHGEF40, INHBB, ZNF254, KIAA0513, SLCO4C1, GSTA4, PHYH, PIK3IP1, MYO6, TAOK1, RTN2, CRYBG1, SLC24A3,
BAMBI, H2BC21, TRAM2, UPK1A, LIMA1, CEACAM6, CD55, LYPD3, PER3, ANKRD36B, LHX1, GLCE, ATP2B1, SHROOM2, ZBTB10, NR1D2, EFEMP1, SUOX, POLI, DIXDC1, MYO1B, KLHL24, PIK3R3, COL4A5, SLIT2,
RND3, GALNT6, RPRM, ATP6V0A4, BCAS3, RPS6KA5, LMCD1, MKNK2, HILPDA, ACSL3, FAM114A1, CTSH, NAIP, RHOT1, VPS37A, APOBEC3A, SPANXB1, ACKR3, UBE2L6, INPP5J, TSGA10, SESN1, BICRA, SYNC, FILIP1L,
VTCN1, MXI1, GATA3, SELENOP, KRT81, VGLL1, PPP1R9A, NDRG1, CALML5, TBX3, CTSL, MAN1C1, ATG14, A2M, RIN2, PCMTD2, ENC1, CSTA, SH3BGRL, SLC2A10, ID2B, FOXO3, ACSS3, RAB20, MGC12488,
TNFSF10, HOPX, LPIN2, MB, HDAC7, NELL2, SLC17A5, SELENBP1, SATB1, ZFTA, TFPI, CBX6, NEIL1, TARP, ZNF160, RAB29, YPEL5, GOLGA6L5P, ERBB4, LRP2, LOC100509764, ARID5B, KCNN2, LDOC1, TMC5,
L1CAM, RAB26, VASH2, HEY1, PMP22, PDZD2, TTC33, RCAN2, BCAS1, AUH, SLC12A5, RBKS, CD24, CCNG2, GRINA, HCAR3, GAS1, PBLD, ANGPTL4, CXADR, SYT17, PADI2, MBOAT2, THNSL2, PRR5-ARHGAP8,
ABCC4, FAM186A, SSBP3, FBN2, LOC100272216, BLNK, GABRE, PLK2, GPNMB, LOC100288939, LMO3, ZNF652, PLBD1, LAMB1, SGCG, NET1, BTG2, ZNF211, IFI44L, IGFBP3, ZNF280D, ZMYND8, ODAM, ATP2C2, LAMP3,
ACP3, ZNF83, GNAI1, GRB14, BBX, PTK6, LRRC1, PAIP2B, RNF43, NUAK1, CLMN, UCP2, LOC100510692, ABCC5, RUNDC3B, ALDH4A1, FZD4, ABCG1, STON1, SPANXC, ZNF750, NBEA, TP53TG3B, BBOF1, MAGED2,
CTNND2, TSPAN12, JAM2, ZNF185, BIK, PPP1R3C, PLGLA, TGFB3, C1orf21, CSAD, ARHGEF10L, CAMK2N1, FGF13, FAM13A, PAK3, CERK, RETREG1, PLEKHF2, IL1R1, MMD, ING4, ATXN1, NEDD4L, ZNF606, CYP4B1,
TRGC2, CXCR4, SH2D4A, MRPL52, SH3BP4, GNE, GUSBP3, INSIG2, IFT70A, SEC14L5, SIDT1, RND1, DMXL1, CREB3L1, SYCP2, CACFD1, PLGLB1, TNS3, ARL6IP5, ATP8A1, ATP7B, H2BC4, H2AC6, SLC4A8, PPOX,
H3C10, SASH1, CA5B, ELF5, PALMD, C1orf115, ZNF571, SMYD2, LINC00597, PTPRK, ASB9, VEGFC, ANXA3, ATP7A, GDPD3

Gene set: estradiol_human_MCF-7 cells_GDS4052_ligand:269
Study: GDS4052
